# MAP2K2 knockdown 96h HT29

Organism: Homo sapiens
Source: Enrichr library L1000 Kinase and GPCR Perturbations
Set type: genes differentially expressed after knockdown, knockout, mutation or overexpression of the named gene
Resource: https://clue.io/

Up-regulated or higher (300):
ABCC8, ACAT2, ACKR2, ACRV1, ACSL6, ACTL7A, ACTL7B, ADAM29, ADGRF1, ADRA1A, ADRB1, AFG2B, AKAP13, AKAP8L, ANTXR1, ART3, ASB4, ATAD5, ATF7IP, ATP12A, ATP2B3, ATXN3L, ATXN7L1, AURKA, AURKAIP1,
AZI2, BEGAIN, BRSK2, BTRC, C22orf31, C2orf42, C5AR2, CACNA1B, CACNA1E, CACNG2, CAMK4, CAMKMT, CASS4, CCDC15, CCDC70, CCDC86, CCR8, CD5, CDC25A, CDKN1A, CDX4, CEACAM3, CEACAM4, CEP162, COL19A1,
CPNE6, CREBBP, CST8, CYLC1, CYLC2, CYP2U1, DCAF11, DCAF4, DHX8, DISC1, DKKL1, DLGAP1, DNAAF8, DNAJC8, DOC2A, DPF3, DTNB, DTX3, DUSP22, DYRK1A, EAPP, ELK1, ELL, ELP6, EPM2AIP1,
ERC2-IT1, ETV1, EXTL1, FBXL8, FDPS, FEZF2, FFAR3, FGF17, FGF23, FKBP8, FKBPL, FLJ42627, FOXD2, FOXD3, FSTL4, GABRG3, GABRQ, GBX1, GCM1, GEMIN7, GIPR, GLOD4, GLRA1, GNG13, GPR25,
GPT, GRIK4, GRIN2A, GSG1, GTF3C2, GTPBP1, GUCY1A2, GUCY2D, H2AP, H2BC3, HCG9, HDGFL3, HES2, HHAT, HMGCR, HOXB8, HSD17B10, HSF2BP, HTR7P1, IGHG1, IGLV6-57, IL17RC, IL3, INO80B, IRGC,
ISG20L2, KCNA2, KCNB2, KCNG1, KIR3DX1, KLF17P1, KLHL18, KRT37, KRTAP5-9, LAGE3, LARGE1, LHX5, LIG3, LIMK2, LMO1, LOC100272228, LOC100287483, LOC202181, LOC282997, LOC730227, LOXL3, LPAL2, LPAR4, LRP10, LY6G6E,
LYPLA2, MAGIX, MAMLD1, MAU2, MGAT5, MIP, MKRN3, MOS, MPIG6B, MTF1, MUSK, MYCN, MYL7, MYOD1, N4BP1, NAG18, NCLN, NDUFS3, NECTIN1, NEU2, NEUROD4, NFKBIB, NGDN, NIPAL3, NKX2-8,
NOL10, NOL12, NOTCH1, NRL, NSDHL, NTN1, NUBP1, ODF1, OLAH, ONECUT2, OPRL1, OPRM1, OR2B2, OR2H2, ORC3, P2RX6, PAPOLG, PAX7, PDE11A, PDE6A, PDE7B, PDHA2, PDZD7, PEX16, PI4KB,
PKNOX1, PLA2G2F, PLA2G3, PLAAT2, PLEKHA6, PLSCR2, PNP, POLR2K, POU3F3, PPIAL4A, PPP4R2, PRDM16, PRM2, PRMT2IP, PSG11, PSME3, RAB30, RALGAPA1, RB1CC1, RBMXL2, REPS1, RGR, RGS11, RNF32, RNGTT,
RPA1, RPAP1, RPL27, RPL41, RPS12, RPS24, RS1, RYR2, SART3, SATB1, SCAND2P, SCN10A, SCNN1D, SCTR, SDHB, SEMA3D, SERPINE1, SLC14A2, SLC24A2, SLC5A5, SLC66A1, SOCS3, SP3P, SPATA31C2, SSX5,
SUV39H1, SYNGR1, SYNGR4, SYT12, TBL1Y, TBX2, TBX5, TBX6, TCTN1, TEX13B, THRA, TIAM1, TMCO1, TNF, TNNI3K, TNP2, TOM1L2, TP53AIP1, TRIM10, TRMO, TSBP1, TSPO2, TSPY1, TSSK1B, TSSK2,
TTC22, TTLL5, TUBGCP4, USP2, VENTXP1, VEZT, VPS33B, VWA7, WAPL, WDR25, WDTC1, WNT1, WNT3, WNT8B, ZBTB32, ZBTB7A, ZIM2, ZNF174, ZNF280B, ZNF408, ZNF493, ZNF614, ZNF79, ZPBP, ZZEF1

Down-regulated or lower (299):
A4GNT, ABCB11, ABCD4, ACADS, ACAP2, ACD, ADAM2, ADCK2, ADCYAP1, AKAP5, ALOX15, ALPK3, AMOT, ANKMY2, ANKRD36BP2, ANKS1B, AOC2, AP4E1, APOF, AQP7, ARSB, ARSD, ATG10, ATP1B2, ATP1B4,
ATP6V0A2, AZGP1P1, B3GALT1, B4GALT7, BCKDK, BLCAP, BLVRA, BRS3, CA5A, CACNG1, CADPS, CANT1, CAT, CCDC92, CCL16, CCT8L2, CD209, CDC20, CDH20, CDK1, CEP131, CHRNB3, CIB2, CIRBP, CISD1,
CLSPN, CLSTN1, CNDP2, CNGA3, CNOT3, CNTNAP3B, CYP20A1, DELEC1, DENND2D, DERA, DGCR6L, DHX16, DNASE2B, DNMT1, EDA, EGF, ELK4, ENOPH1, EPHA5, EPO, ERAP1, ERBB2, ERCC2, ERO1A, ETFB,
EXOC6B, FAM13C, FANCG, FBXO21, FBXW10B, FGF22, FH, GAD2, GALR1, GATA2, GFM1, GNAO1, GP6, GPR176, GPR31, GTF2A1, GYS2, H4C1, HCG4B, HDHD5, HFE, HLA-DMB, HLA-E, HNRNPDL, HTR1D,
IAPP, IARS2, ID2B, IFNA14, IFNA2, IL19, ILF3, ING2, INHBC, IQCC, IRS4, ITGA2B, ITGB1, ITPK1, JMJD6, JPH2, KCNA1, KCNA4, KLK15, KRT84, KRTAP2-4, LAMTOR2, LCAT, LGALS4, LINC00474,
LINC01587, LIPA, LOC100130331, LOXL2, LRP2BP, LRTM1, LSM6, MAGEA8, MALT1, MAML3, MAP2K5, MAP2K7, MAPK13, MASP1, MASP2, MCM3AP, MGAT1, MIA2, MID2, MILR1, MOCS1, MTTP, MYOZ3, NAGA, NAGLU,
NCKAP1, NECTIN2, NENF, NFKB2, NKX3-1, NMT2, NOL7, NOX5, NPHP1, NPHP4, NR1I3, NRIP1, NRIP2, NTNG1, NUCB2, NUP188, NYX, OR7A17, OR7E24, P4HA2, PACS1, PAFAH1B3, PAN2, PAX4, PCDHA9,
PCYT1A, PDCD5, PGM3, PHGDH, PIK3C2G, PLCB3, POLR2C, PON1, POP4, POU3F4, PPARA, PRDM9, PRKACA, PRKN, PRMT2, PRO2012, PRX, PSMB10, PSME1, PSME2, PTAFR, PTPRS, PXN, R3HCC1, RAPGEF1,
RASAL2, RBBP9, REM1, RGS7, RING1, ROBO3, RPL17, RPL23A, RPL35A, RPL37, RPL7A, RPS15, RPS23, RPS28, RUSC1, RWDD2A, RXRB, S100A13, SAMD14, SCN11A, SEC24D, SGPL1, SHH, SIGLEC7, SIRT5,
SLC12A4, SLC19A3, SLC1A2, SLC25A13, SLC25A30, SLC25A40, SLC30A4, SLC37A4, SLC39A9, SLC5A7, SLC6A12, SLC7A10, SLC7A2, SLCO1A2, SLCO2B1, SMAD1, SMC1A, SMG9, SMIM2, SNTA1, SPAM1, SPCS3, SPIN2A, SQSTM1, SSTR1,
SSX7, SULT1E1, SUN1, SUZ12, SYMPK, TADA2A, TAS2R13, TAS2R3, TCL6, TFEC, TFG, TIMELESS, TLE1, TMCO6, TMED1, TMED10, TMPRSS5, TNFRSF21, TNFSF12, TOMM70, TOP3A, TRGV5, TRHR, TRIM48, TTC12,
TTC21B, TUBA8, TUBGCP2, TXNRD3, UBA5, ULK4, USP22, UTP18, VAC14, VN1R1, VSTM4, WASF3, WDR59, WRNIP1, XYLB, ZFP2, ZFP36, ZMYM4, ZMYM6, ZNF221, ZNF224, ZNF460, ZNF467, ZW10
